Gene set: BC-85-QR33_0.1uM
Species: Homo sapiens
Database: Harmonizome dataset NIBR DRUG-seq U2OS MoA Box Gene Expression Profiles
Description: Dose=0.1uM, Encorafenib, Mutant Raf kinase B Inhibitors targeting BRAF (Novartis, 50922675)
Link: https://pubchem.ncbi.nlm.nih.gov/compound/50922675
Set type: drug perturbation
Association: gene-drug perturbation associations by differential expression of gene following drug perturbation
Measurement: gene expression by RNA-seq

Increased expression (12):
TIMP1, MT2A, TUBB4B, TRMT112, RPS26, NDUFAF8, S100A11, NDUFB7, LGALS1, TMEM258, CDC20, NDUFB9
